BRD-K52872067
Homo sapiens, Harmonizome dataset LINCS L1000 CMAP Chemical Perturbation Consensus Signatures

Set type: small molecule perturbation
Association: gene-small molecule associations by differential expression of gene following small molecule perturbation
Measurement: gene expression by L1000 assay

Increased expression (259):
GRM3, TYW2, GLOD4, SLC44A1, H1-0, RFPL1S, FRMPD4, MOBP, MOG, ASB8, CCDC121, CHN2, BCAS1, SCGB2A2, COX11, LHPP, DRG1, PCLO, SLC25A17, UNC5C, ANKRD49, MTARC2, GREM1, CNKSR2, PIN4,
OXSM, VEZT, SPOCK3, LEFTY1, PARD6A, ZNF430, TUBD1, CPNE1, RFWD3, MCM5, NDUFAF7, H4C1, TRIM52, TUBB4A, PTPRO, LDB3, NEK2, SSPN, NDUFA9, HTR1E, FAABTP, GCG, TMEM63A, DYRK4, GINS1,
DGKB, LDLRAD4, FLCN, PTPRR, CRISP1, GRIA3, ZNF410, RECQL4, NIF3L1, SCO2, SRSF3, NSMCE4A, RTCB, KCNAB1, TAF1B, IDS, ABHD18, SRRD, ZSCAN12, SRSF5, DNMT3L, CDK5RAP1, PNLIPRP2, BORCS6, MATCAP2,
TK1, TSPAN2, RYBP, FKBP14, ANKH, TTBK2, H1-3, EIF1AX, KPNA1, PRR11, TCEAL1, UBQLN4, PRR5L, RGS4, MT1G, PPARGC1A, TTLL7, PID1, SLC27A5, VDAC3, S1PR4, LPAR4, GTF2H3, FAAH, BTBD8,
ZMYM1, LLGL2, MT1F, NUBPL, CDADC1, SNRPD3, FCHO1, ZNF44, IGF2BP1, SCGB1D2, PEX11A, HOXC6, ATRNL1, NPRL2, PLA2G1B, CRYBB2P1, EXT1, MFSD11, SMG1, GUSBP3, GTF2E1, KCNJ8, ORC5, VPS35, UBE2C,
ENOX1, SLC25A12, MYT1L, SCAI, OLFM4, ADAT1, CPT1A, LRRC37A3, GPR85, CKS1B, IFT22, HTR2A, TMEM186, HTR4, ABHD10, CSRNP3, ARF6, ARMCX5, PTRH2, POGLUT1, TTI2, ZNF484, KIF3B, AK4, SYNJ2BP,
LPAR1, RAD51B, DYNC1I1, CCDC88A, RPGRIP1, NBL1, GRM7, NSL1, GPRASP3, ZFP37, RRM2, HPS4, PDP1, ZNF506, P4HA1, VIP, DOHH, MC2R, SSTR2, PNLIP, C10orf88, CACNG3, SLC26A3, RBMX2, FBXW7,
SLC31A2, NME6, CATSPERB, CLSPN, DSCC1, ZCCHC10, ISG20L2, PLEKHA2, MAGT1, PPT1, ANO1, PLS3, CACNB2, PSMA4, DPY19L2P2, RGS16, ZNF426, FADD, LAMA3, NDUFA6, NPPB, MRPL46, COL11A1, QTGAL, PHC3,
BUB3, C11orf71, MT1H, RBM41, KRT20, ZNF573, FA2H, NUFIP1, METTL1, ZKSCAN7, RNF186, TPMT, ZFYVE16, SEMA6A, TTC4, ZNF180, H2BC21, DENND4C, CNPPD1, ADAM22, ZNF112, ENO2, FASTKD1, AGAP2, MYO9A,
RAB3GAP1, NDP, EPB41L4B, MAP6D1, MYO7B, METTL8, BLNK, NDST3, MACIR, DPYSL4, SMG8, NDRG1, MAB21L1, EFNA3, SLCO1A2, NAIP, TRMU, NFYC, RFC5, TMED2, CBX7, DYNC2LI1, MAPT, AIPL1, ZNF652,
GRM5, ZNF248, BAHCC1, CRBN, TRMT2B, RFC4, TREM1, RAB8A, GEMIN6

Decreased expression (241):
FEZ1, GH1, ASCC3, CSH1, PXN, HEY2, HLA-B, HTATIP2, MDFIC, ALX1, NRCAM, ENOSF1, FAM107A, SPANXD, ULBP1, TRIP6, FSHB, ARPC1A, ARHGEF11, HDAC4, ATP2A2, GDF15, SAMHD1, ZNF106, FYN,
NID1, GFRA3, CRYAB, FOLR1, HBZ, TNIK, PCDHGA3, TAL1, RDH8, BEX4, GCN1, HIPK1, KCNC3, SUPT20H, CHD7, GSN, IL33R, EGFR, YES1, ALPL, ARHGEF5, RRAS, HIP1, POMC, MYH6,
GHRHR, CLIP1, STAT6, NLRP2, NISCH, CRCT1, PEX6, NPC1, GPX3, TRPC2, UBAP2L, PRNP, IL6ST, RAB3D, SF3B4, TGM3, TNFRSF25, KCTD12, STX11, SLC2A9, SRPRA, XPOT, BCL7B, HLA-C, KRT75,
MFAP2, NCSTN, MYOZ1, TGM2, TAC3, GDF5, HLA-A, CALCB, PTPN11, SNTB1, TCEA2, ZNF516, SLC9D1, CHST2, ATF6B, PLAA, SOHLH2, HYDIN, APLP2, MYL7, BAG1, N4BP3, VPS13B, HSPB8, FBXW10B,
CAPRIN1, RCBTB2, UBE3B, AGT, DUOX1, DECR2, ST7, SLC30A9, ITPR3, CSHL1, MYO10, STXBP1, MFNG, KANSL3, TNKS, RAMP2, OSBPL3, CDX4, GTF2I, PYGL, TRAPPC10, TJP2, SPRR2B, TIE1, RIPK2,
ATP9B, HBBP1, MPDZ, NEDD9, PIK3C2A, COL4A2, CALCA, SLC22A7, SLPI, COTL1, PRKAR2B, RTCA, IVL, ERAP1, ITPRID2, PRPF31, MMRN1, PSORS1C2, PAPPA2, PCDHB11, ANKS1A, SYNE3, CCT2, ANK1, MALT1,
PPA1, DISC1, CBS, CEMIP2, ITGB2, ADAM20, DRC11, GTPBP4, SPART, RARG, KDR, REV3L, CR1, IL24, CDK5R1, TIPARP, NAA11, SORBS1, PDE7B, DOCK9, WWTR1, PAMR1, CHRNA9, TNNC1, PDIA4,
NPR3, SPRR3, TRAF3IP2, POU6F1, ATXN2L, TOMM20, FAM124B, SPTBN5, PTGS1, CRNN, HTATSF1, BHLHE40, SERPINB9, RASIP1, SRGAP3, AVL9, KLK7, B2M, FUT1, BCL6, TPP1, HOXB2, DDR1, CD226, CHMP2A,
RERE, OR2S2, ASAP3, NUP160, CADM3, RASA3, PARP4, PIGG, CDH5, MMP10, CASS4, ITGB7, CBX2, CASR, DEFB4A, CLDN3, LMX1B, CCND3, CD74, ADPRH, NMRK1, APLNR, ATP2C1, URI1, MCOLN3,
KIR3DL3, DHRS3, OLFML3, AGPAT1, IL21R, PALMD, TEF, DDX60, MYL4, HLA-G, WRN, PCDHA5, EHBP1, TFPI, PFKM, PDIA5
